Organism: Homo sapiens
Source: Harmonizome dataset Carcinogenome Chemical Perturbation Carcinogenicity Signatures
Set type: small molecule perturbation
Association: gene-small molecule perturbation associations by differential expression of gene following small molecule perturbation
Measurement: gene expression by L1000 assay

Increased expression (24):
- E2F2 (E2F transcription factor 2)
- PPARG (peroxisome proliferator activated receptor gamma)
- NUDT9 (nudix hydrolase 9)
- DDIT4 (DNA damage inducible transcript 4)
- TIMM22 (translocase of inner mitochondrial membrane 22)
- HPRT1 (hypoxanthine phosphoribosyltransferase 1)
- IDE (insulin degrading enzyme)
- CHMP6 (charged multivesicular body protein 6)
- UBQLN2 (ubiquilin 2)
- UBR7 (ubiquitin protein ligase E3 component n-recognin 7)
- KDM5A (lysine demethylase 5A)
- KIF14 (kinesin family member 14)
- NOTCH1 (notch receptor 1)
- UFM1 (ubiquitin fold modifier 1)
- PLSCR3 (phospholipid scramblase 3)
- SCCPDH (saccharopine dehydrogenase (putative))
- JADE2 (jade family PHD finger 2)
- FGF16 (fibroblast growth factor 16)
- DIPK1A (divergent protein kinase domain 1A)
- ZNF550 (zinc finger protein 550)
- CDK19 (cyclin dependent kinase 19)
- HERC6 (HECT and RLD domain containing E3 ubiquitin protein ligase family member 6)
- SMIM41 (small integral membrane protein 41)
- TGFBR2 (transforming growth factor beta receptor 2)

Decreased expression (19):
OXA1L DERA CCNB2 LDHD SLC25A13 TARBP1 CNDP2 IARS2 EIF5 DNAJA3 ITGB1BP1 TLCD3A WASHC4 HMOX1 CASP3 ANKRD46 CSK SLC7A5 TSKU

Set: CRCGN014_HEPG2_3H:G04
2-aminoanthraquinone 39.4 um perturbation at 3 h in HEPG2 (Carcinogenome)
